Silenced gene: NSMAF
Species: Homo sapiens
Database: CM4AI KOLF21J CRISPRi Gene Perturbation Atlas, Harmonizome

Up-regulated genes (253):
AADACL3, ABCA3, ABCA6, ABL1, ACOT4, ACOX1, ADAD2, ADH1A, ADHFE1, AGXT2, AKAP6, ALG10B, AMER3, ANKRD61, ANKRD62, AQP6, ARMH2, ART1, ART4, ASMTL, ASPM, ATP10B, B3GNT3, B3GNT9, BAHCC1,
BCAT1, BCL2L15, BPIFB4, C11orf86, C11orf96, C1orf162, C22orf31, C4BPA, C9orf50, CALM2, CAPN12, CAPN9, CARD18, CATSPER3, CDH5, CDH7, CEACAM20, CELA2A, CELF6, CFAP298, CFAP44, CFTR, CIMAP1B, CIROZ, CLDN12,
CLEC4D, CNTN6, COX7A2L, CPN2, CPO, CRCP, CRYBB3, CTSF, CXADR, CYP26A1, DDX39A, DDX4, DRC5, DUXA, ECHDC2, EDAR, EMP1, EMX2, ENPP6, ERAS, ERICH6, EVC, FAIM2, FCER1G, FIGLA,
FKBP2, FKBP7, FMOD, FOLR1, FXYD3, GABRG1, GATA4, GC, GCKR, GLRB, GLUD2, GLYATL1B, GOLGA8M, GPR149, GPR153, GPRC6A, GSTA1, H2BC1, HEATR9, HGD, HHATL, HHEX, HIGD2B, HMGB4, HORMAD2,
IBSP, IDO2, IER5L, IFITM5, IGDCC3, IL11RA, IL17B, IL32, IL36R, IL5, INHA, IPO13, ISM2, ITGAD, JAKMIP3, KCNS1, KCNU1, KHDRBS2, KLK3, LAMB4, LAMP5, LGALS9, LOC102724877, LRIT3, LRRC71,
LY6G5C, LY6H, MAGED4, MAPKAP1, MEFV, MEI1, MEN1, MESP1, MIX23, MKRN3, MPG, MRPL34, MRPL53, MST1R, MT1F, MT1M, MYF6, MZT2B, NAT16, NBPF8, NCALD, NDP, NFILZ, NHLRC1, NOC4L,
NOXO1, NPB, NPIPA9, NPPC, NR0B1, NR4A3, OLIG2, OLIG3, ONECUT1, OR10AG1, OR4D9, OR56B2, PARP10, PAX3, PCDH19, PCDHAC2, PCDHGA12, PDE8A, PFN4, PIP, PIWIL3, PLA2G12B, PLA2G4C, PLA2G5, POGZ,
PPM1L, PPP2R3B, PRRT1B, PRSS38, PRSS50, PSD2, PSMB2, PTGDR2, PUS1, PVRIG, RANBP3L, RBM12, RELCH, RET, RIMBP2, RIPOR1, RMP64, RNASE4, RNF111, RNPEP, RSPH4A, RTN4RL1, S100A14, SCYL2, SH3TC2,
SLC23A3, SLC26A9, SLC36A2, SLC38A3, SLC5A1, SLC6A13, SMLR1, SNU13, SOAT2, SOCS1, SOST, SPDYE12, SPINK9, SPOCK2, SPRN, STMN4, SUPT4H1, TAAR1, TAF2, TBC1D3L, TCEA2, TEX12, TICAM1, TIGD3, TIGD6,
TMEM141, TMEM235, TMEM236, TMEM41A, TMEM62, TMEM86A, TMIGD3, TMPPE, TMPRSS11A, TNFRSF17, TPRX1, TRA2B, TRIM22, TSLP, TSPAN19, TSSK6, TXLNB, ULBP1, UNC13C, VAV2, VGLL4, WNT4, XKRX, ZNF517, ZNF561,
ZNF77, ZNF782, ZRSR2
